Gene list: PF-03814735
Species: Homo sapiens
Database: Enrichr library LINCS L1000 Chem Pert Consensus Sigs
Set type: genes differentially expressed after treatment with a drug or compound
Resource: https://maayanlab.cloud/sigcom-lincs/#/Download

Up-regulated or higher (242):
HCFC1R1 THBS3 HPGD EFNA1 CD40 SLC30A1 CHN1 KLK5 MT1M TOB1 TM4SF1 LMNA ARNT2 ADH5 BHLHE41 FCGBP CPA3 ABCC3 RNASE1 ANPEP VAMP8 TMEM50B CRIP1 GUK1 ZNF44
AZGP1 BDH2 CD44 CCN3 TM9SF3 CDH1 SLCO3A1 GPNMB BEX4 DSTN AKR1C3 FAM13A KRT17 TRIM8 PIK3IP1 AQP1 SESN1 MT1X DYNLRB1 FIS1 SMAD3 PON3 CFB ERBB4 PXDC1
F2RL1 AKR1C1 PPFIBP2 ATF3 ERGIC3 UGT2B15 CPE NFKBIA LGALS3 YPEL5 VWA5A BIRC3 AKR1B10 STOM PDLIM4 PJA1 CCL2 TST KLK3 PERP SIK1 MT1F DDIT4 GNG11 CLU
ANXA4 CAV1 MYOF PRKACB CASP4 CD52 KRT7 DNM1L CYB5A CD9 PON2 ASS1 NCOA2 IGF1R RRAGC CFD ZDHHC4 AHNAK2 LAMTOR3 AHR PIP PRSS23 JAG1 BTG3 AUTS2
ARMCX6 SH3BGRL TSPAN4 ACBD3 MVP WBP1L SOX4 AMIGO2 ZNF395 ZBED2 INPP4B CDKN1A BCAP31 STAB1 FAM162A RAB11FIP2 CNIH4 STN1 KRT8 ASNS PPP1R16B BANK1 AKR1C2 CCNG2 PCNA
DEAF1 SAT1 ITGB1BP1 SNAP23 HBP1 LMBRD1 E2F2 RHOF CXCL2 GREM1 TGIF1 AQP3 SYNPO MXI1 TFPI2 SSR4 CA2 DCLK1 MXRA7 FBXL12 ACOT9 FRZB DCTN6 NNMT ACKR3
FEZ1 EIF4E2 ERBB2 RGCC IGFBP3 JUP CDS2 LMO3 CETN2 ZNF91 PLA2G4A KYNU CDC42 ADIRF ITGB4 PPL SELENBP1 EAPP SNX11 NUPR1 CP MICALL1 TACSTD2 LAPTM4A SLC6A8
CRYAB ENTPD1 RNF125 SPP1 SLC22A1 TMEM45A ANXA1 UROD BCL2L1 JCHAIN CNPY3 SELENOP CAMK2N1 ZMYND8 TMPRSS3 CAST CFLAR TCIM PPP1R3C SCAND1 AREG PGF CEACAM6 TPP1 CANT1
CYBRD1 GRB7 SMPDL3A LDOC1 PLXNB2 RNF5 BTG2 SLC2A1 PDCD4 CPNE1 NTRK2 SLC2A3 FNBP1 SDC4 RAB33A SST TNFRSF10B PHF20 GBP2 PBXIP1 CXCL14 MAVS PSMD10 CXADR COL4A5
GLUD1 PBLD KRT18 COL14A1 RPS4Y1 TMBIM1 MET BMP2 EIF6 SLC38A1 RPS27L FUCA1 SC5D KRT14 SERF2 ELF4 FST

Down-regulated or lower (248):
ABCC5, ACYP1, ADAM19, ADCY7, AEBP1, AGAP1, ALDH1A2, ALDH1A3, ANO1, ANP32E, AQP4, ASCL1, ASF1B, ASPM, ASRGL1, ATAD2, AURKB, AZIN1, B4GALT6, BIRC5, BRCA1, BRIP1, BUB1, C2CD5, C7,
CADPS2, CALB2, CALR, CANX, CARMIL1, CCNA2, CCNE2, CCP110, CCR1, CD38, CDC25A, CDC45, CDC6, CDC7, CDH11, CDH2, CDH3, CDK2, CDKN3, CDT1, CENPU, CEP55, CERS6, CHL1, CHST2,
CILP, CIT, CLDN10, CLEC11A, COL10A1, COL4A2, COL6A3, CORO2B, CXCL1, CYP1B1, DACT1, DBF4, DHFR, DKK1, DLGAP5, DLK1, DNA2, DNAJC9, DNM1, DPEP1, DPYD, DSCC1, DTL, EDEM3, EDNRB,
EFHD2, ELOVL5, ENC1, EPHB2, ETV5, EXO1, EZH2, F2R, F3, FADS1, FANCA, FANCL, FAP, FCN1, FEN1, FMO2, FOXM1, FXYD6, FZD6, G0S2, GABRP, GAL, GATM, GCH1, GINS2,
GINS3, GNAI1, GNAS, GREB1, GRWD1, HAS2, HERC5, HIPK3, HMGB2, HMGCS1, HNRNPAB, HOXC6, HS3ST1, HSDL2, HSP90AA1, HSPA2, HSPD1, HSPH1, IFI44, IFI44L, INPP5F, IPO5, IRF8, ITGA4, KCTD12,
KIF14, KIF15, KIF18B, KIF20A, KLK11, LAMP3, LAPTM4B, LCN2, LEF1, LGR5, LHFPL6, LMNB1, LMNB2, LYN, MCM10, MKI67, MRPS16, MSX1, MYB, MYBL1, MYBL2, NCAPG2, NCBP1, NDFIP1, NEIL3,
NEK2, NEK4, NEMP1, NID2, NOTCH2, NUDT21, NUSAP1, OAT, OIP5, ORC6, PAPSS2, PBK, PCDH9, PCNX4, PDGFRA, PEG3, PIMREG, PLAT, PLK1, PLOD2, POLE2, PPIF, PPM1H, PPP5C, PRIM2,
PRKAR2B, PRKCA, PRKDC, PRMT1, PROM1, PTCH1, PTPRD, RAB15, RAB23, RAD51AP1, RBM14, RBP1, RFC3, RFC5, RGS4, RHOB, RHOBTB3, RMI1, RUBCNL, RUVBL2, S100A2, SELL, SERINC5, SERPINE2, SFRP4,
SGPP1, SHCBP1, SKP2, SLC7A1, SLF2, SMC2, SMC4, SNAPC1, SNTB1, SNX10, SPAG5, SPDL1, SPRY2, SPTBN1, SRC, SRSF1, SRSF7, ST3GAL6, STAR, STIL, SUB1, SUV39H1, SYNE2, TBC1D4, TCF21,
TCFL5, TDP1, TEX2, TFRC, TIMELESS, TK1, TLR4, TMEM38B, TMX1, TRA2B, TRIB2, TRIP13, TUBGCP3, UBE2M, UBE2S, UGCG, UGT8, VCAN, VLDLR, WDHD1, WDR77, XYLT1, YKT6
